Screen: Increased drug resistance in BxPC-3, Irinotecan 250.0 nM
Species: Homo sapiens
Database: BioGRID ORCS
Description: KO of the hit gene results in increased resistance to irinotecan in a BxPC-3 cell background
Cells: BxPC-3 (Pancreatic Adenocarcinoma Cell Line)
Setup: Drug Exposure, 14 Days, Irinotecan 250.0 nM
Phenotype: response to chemicals
Library: GECKO v2 (CRISPRn, knockout, Cas9)
Format: Pool, positive selection
Genes scored: 20636
Analysis: Log2 Fold Change (L2FC)
Hit criterion: Score.2 (p-Value) < 0.01
Study: Ramaker RC (2021), PMID 34049503

Hits (179):
- MIR718 (microRNA 718): Log2FC 2.42
- MIR5579: Log2FC 2.32
- AIFM2: Log2FC 1.93
- PPP1CB: Log2FC 1.91
- ZNF586: Log2FC 1.68
- WNT2: Log2FC 1.61
- RGS8: Log2FC 1.59
- AMFR: Log2FC 1.59
- MIR4474: Log2FC 1.53
- POU4F1 (POU class 4 homeobox 1): Log2FC 1.46
- FAM20A: Log2FC 1.44
- FGB: Log2FC 1.42
- COPG1: Log2FC 1.41
- LCE1D: Log2FC 1.4
- TMEM258: Log2FC 1.38
- HSD17B6: Log2FC 1.37
- NFKB2: Log2FC 1.36
- CHD8: Log2FC 1.36
- MIR4651: Log2FC 1.35
- HSD11B1L: Log2FC 1.35
- LTB: Log2FC 1.29
- SLA2: Log2FC 1.29
- IL27: Log2FC 1.28
- CERS4 (ceramide synthase 4): Log2FC 1.28
- MIR497: Log2FC 1.25
- MIR485: Log2FC 1.23
- MIR4657: Log2FC 1.22
- MIR93: Log2FC 1.22
- MAST3: Log2FC 1.21
- WDFY4: Log2FC 1.21
- MORC1: Log2FC 1.21
- MIR5186: Log2FC 1.19
- KRTAP4-6: Log2FC 1.19
- MIR6877: Log2FC 1.18
- PTPRU: Log2FC 1.18
- TEX9: Log2FC 1.17
- MIR4750: Log2FC 1.17
- ECT2L: Log2FC 1.17
- POLR2I: Log2FC 1.17
- CIMAP2: Log2FC 1.16
- MIR4710: Log2FC 1.15
- NT5C2 (5'-nucleotidase, cytosolic II): Log2FC 1.15
- MIR514B: Log2FC 1.14
- EIF2S2: Log2FC 1.12
- MIR877: Log2FC 1.12
- LTK: Log2FC 1.12
- FST: Log2FC 1.12
- MIR6892: Log2FC 1.11
- SLC9C2: Log2FC 1.11
- LRP8: Log2FC 1.11
- SFTPD: Log2FC 1.11
- RBBP4: Log2FC 1.1
- YWHAZ: Log2FC 1.1
- GPR32: Log2FC 1.1
- NOX1: Log2FC 1.09
- TPD52L2: Log2FC 1.09
- LAS1L: Log2FC 1.09
- TRPM4: Log2FC 1.08
- EPC2: Log2FC 1.08
- NMI: Log2FC 1.08
- CD69: Log2FC 1.07
- GNAQ: Log2FC 1.07
- TBCA: Log2FC 1.07
- MAP7D3: Log2FC 1.07
- MLX: Log2FC 1.06
- TMEM86A: Log2FC 1.06
- RNF135: Log2FC 1.06
- MIR1302-8: Log2FC 1.06
- ZNF639 (zinc finger protein 639): Log2FC 1.05
- KLF9: Log2FC 1.05
- RSRP1: Log2FC 1.05
- MIR4530: Log2FC 1.05
- APCS: Log2FC 1.04
- LGALS1: Log2FC 1.04
- ZNF627: Log2FC 1.03
- EDN2: Log2FC 1.03
- FAM43A: Log2FC 1.03
- CCDC22: Log2FC 1.03
- ARHGAP40: Log2FC 1.02
- MIR3143: Log2FC 1.02
- SCN1A (sodium voltage-gated channel alpha subunit 1): Log2FC 1.02
- OR3A2: Log2FC 1.02
- LRRC4C: Log2FC 1.02
- MIR188: Log2FC 1.02
- NDST3: Log2FC 1.02
- EDNRA: Log2FC 1.01
- DRAM2: Log2FC 1.01
- ANKRD18A: Log2FC 1.01
- WDR59: Log2FC 1.01
- MSMB: Log2FC 1.01
- TOMM20L: Log2FC 1
- JPH2: Log2FC 1
- MIR4736: Log2FC 1
- GDF11: Log2FC 0.997
- C8orf33: Log2FC 0.994
- KHDRBS2: Log2FC 0.991
- MIR3117: Log2FC 0.99
- COX6B1: Log2FC 0.989
- MIR1285-2: Log2FC 0.989
- CSN1S1: Log2FC 0.988
- TMEM163: Log2FC 0.987
- CIB1: Log2FC 0.987
- RGS9: Log2FC 0.986
- ACSF3: Log2FC 0.986
- PARD3: Log2FC 0.985
- HLCS: Log2FC 0.985
- MIR5584: Log2FC 0.983
- MIR34B: Log2FC 0.982
- ATP6V1A: Log2FC 0.98
- NIN: Log2FC 0.976
- CCT8L2: Log2FC 0.976
- SOX17: Log2FC 0.974
- TARBP1 (tRNA guanosine 2 -O-methyltransferase TARBP1): Log2FC 0.974
- MCF2L: Log2FC 0.974
- MIR1237: Log2FC 0.971
- PPDPF: Log2FC 0.969
- HECW2: Log2FC 0.969
- MIR1273H (microRNA 1273h): Log2FC 0.965
- ANKRD33B (ankyrin repeat domain 33B): Log2FC 0.964
- MIR4734: Log2FC 0.964
- CRTC3: Log2FC 0.964
- WDR1: Log2FC 0.962
- DENND6A: Log2FC 0.961
- MIR4714: Log2FC 0.961
- IRAG1: Log2FC 0.96
- COL10A1: Log2FC 0.956
- LCE2D: Log2FC 0.956
- PHAX: Log2FC 0.956
- ZFAND4: Log2FC 0.955
- CENPW (centromere protein W): Log2FC 0.947
- NDUFA13: Log2FC 0.947
- CREB3L2: Log2FC 0.946
- MIR4707: Log2FC 0.945
- CYP21A2: Log2FC 0.942
- MACC1: Log2FC 0.933
- MIR920: Log2FC 0.932
- ZC3HAV1L: Log2FC 0.931
- OSBPL3: Log2FC 0.93
- MIR100: Log2FC 0.929
- CAND2: Log2FC 0.929
- APOL4: Log2FC 0.927
- NFYB: Log2FC 0.925
- RBP1: Log2FC 0.92
- VWC2L: Log2FC 0.918
- GSTA4: Log2FC 0.917
- CABLES1: Log2FC 0.915
- MIR4636: Log2FC 0.915
- RPL19: Log2FC 0.915
- FUOM: Log2FC 0.915
- CCDC83: Log2FC 0.914
- CFAP141: Log2FC 0.91
- RPS6KL1 (ribosomal protein S6 kinase like 1): Log2FC 0.91
- CXADR: Log2FC 0.91
- MIR1267: Log2FC 0.908
- ZNF880: Log2FC 0.908
- MRI1: Log2FC 0.907
- BCAR3: Log2FC 0.906
- FGL2: Log2FC 0.904
- DMRT3: Log2FC 0.903
- DDX27: Log2FC 0.901
- MROH1: Log2FC 0.899
- SNTG1: Log2FC 0.898
- USP6NL: Log2FC 0.896
- ZNF572 (zinc finger protein 572): Log2FC 0.895
- PNCK: Log2FC 0.893
- ADCYAP1 (adenylate cyclase activating polypeptide 1): Log2FC 0.892
- OPN1SW: Log2FC 0.891
- MIR655: Log2FC 0.891
- VAMP3: Log2FC 0.89
- TRIM10: Log2FC 0.89
- BCAS4: Log2FC 0.89
- MIR6074: Log2FC 0.89
- METRN: Log2FC 0.889
- ELAVL1: Log2FC 0.887
- YY1: Log2FC 0.887
- MIR708: Log2FC 0.884
- SARNP: Log2FC 0.884
- MIR4784 (microRNA 4784): Log2FC 0.883
- MFSD2B: Log2FC 0.882
